Organism: Homo sapiens
Source: Enrichr library RummaGEO DrugPerturbations 2025
Set type: genes differentially expressed after treatment with a drug or compound
Resource: https://rummageo.com/

Up-regulated or higher (21):
ACTN1, ACTN4, ADAMTSL4, ADIPOR2, AFF2, CHD8, CLTC, DPEP2, FAM168B, GPR107, LDLR, MYORG, NDUFA12, OSBPL2, RPL38, SCD, SNTG2, TCP11, U2AF1, UBAP2L, ZNG1F

Down-regulated or lower (20):
- FPR3 (formyl peptide receptor 3)
- CLEC4C (C-type lectin domain family 4 member C)
- POU3F1 (POU class 3 homeobox 1)
- FKBP6 (FKBP prolyl isomerase family member 6 (inactive))
- RDH12 (retinol dehydrogenase 12)
- TRPA1 (transient receptor potential cation channel subfamily A member 1)
- HAUS6 (HAUS augmin like complex subunit 6)
- C2orf66 (chromosome 2 open reading frame 66)
- BTBD18 (BTB domain containing 18)
- HCRTR1 (hypocretin receptor 1)
- KHDRBS2 (KH RNA binding domain containing, signal transduction associated 2)
- MED23 (mediator complex subunit 23)
- ICE2 (interactor of little elongation complex ELL subunit 2)
- GDA (guanine deaminase)
- TRHDE (thyrotropin releasing hormone degrading enzyme)
- UNC45B (unc-45 myosin chaperone B)
- SENP5 (SUMO specific peptidase 5)
- CALHM1 (calcium homeostasis modulator 1)
- INSRR (insulin receptor related receptor)
- SLC39A6 (solute carrier family 39 member 6)

Set: GSE201409 1 V 6 COUMARIN HUMAN
Study: GSE201409
